KCNK2 knockdown 96h A375
Homo sapiens, Enrichr library L1000 Kinase and GPCR Perturbations

Set type: genes differentially expressed after knockdown, knockout, mutation or overexpression of the named gene
Resource: https://clue.io/

Up-regulated or higher (300):
ADAMTS20 ADAMTS6 ADGRG3 AICDA AIRIM ANKRD53 AP1G1 APOBR ARFGEF1 ARHGEF15 ARID5B ARNT ATF7IP2 ATG14 ATP7A B3GNT3 B9D2 BMPR1A BRCC3 BRSK2 C5 CACFD1 CACNA1C CACNG2 CAMK1D
CARF CC2D1A CCL1 CCR7 CDC42EP1 CDH4 CES1 CHST5 CLEC10A CLK3 CNGB1 COQ8A COX6A1 CRHBP CRX CRYAB CSNK1G1 CST1 CTSG CXCL2 CYB561 CZIB DBF4B DCAKD DEDD
DGCR5 DIP2A DLG3 DLGAP2 DLGAP4 DLK2 DNAAF5 DNAJC15 DNAJC6 DRICH1 DSPP DTWD1 DUSP21 DYM DYNLRB1 DYRK1B DYSF ECHDC3 EEF1AKMT2 EFNB1 EFR3B EFS EGFR EIF4A2 EMC2
EMX1 ENTREP2 EPM2A EPN2 ERC2-IT1 FAM182A FEM1B FILIP1L FLJ42627 FLRT1 FRY FSCN2 GAB1 GABRA4 GARS1 GBX1 GNG7 GOLGA1 GPNMB GPR75 GRIK1 GRIN2A GRIN2B HACL2 HCG4
HCN4 HCP5 HESX1 HIC2 HS3ST2 HS6ST1 HTR1E IBSP IDS IFNAR1 IFT20 IGHA1 IKZF1 IL21 IL36G ILKAP JAG1 JPH3 JUND KCNG1 KCTD17 KHDC4 KIAA1614 KIAA1654 KLF17P1
KLHL21 KLHL35 KRT32 LIN28A LOC100288594 LOC155060 LRRC3 LRRC40 LRRTM2 LRRTM4 MAP1A MAPK8 MAU2 MED14 MED7 METTL8 MID2 MILR1 MIP MKRN3 MLLT10 MON2 MPP2 MSI1 MTF1
MTNR1A MYL4 NCF1C NCR2 NCSTN NDNF NDST3 NDUFS4 NFKBIE NHLH1 NISCH NPY4R NRIP2 NRXN1 NSUN5P1 NUMA1 NUP54 NXF2 OCLM OGT ONECUT2 OPRK1 OSBPL7 OVOL2 P2RX3
PACS1 PARVA PCDHB13 PCDHB3 PCDHGA1 PCDHGA3 PCDHGA8 PDE7B PDGFA PDX1 PEG3 PLSCR2 PLXNB2 POFUT2 POLR1B PPME1 PPP4R3A PPP6R2 PRDM16 PSME3IP1 PTCD1 PTMS PXN RAB11B RAB23
RAB3GAP1 RABL6 RAD50 RALYL RAP1GAP RAPGEF1 RASA2 RBBP5 RBBP6 RBM17 RBM8A RFX1 RGS10 RHPN1-AS1 RNF17 RNLS RPL19 RPL37A RPRM RPS10 RREB1 RUSC2 RXRB SAFB2 SAMD4B
SCAND2P SCG5 SEC63 SETBP1 SFRP5 SH3GL3 SHISAL1 SHOX2 SIRT1 SLC6A3 SLC8A1 SLC9A2 SLITRK2 SMARCA1 SMIM7 SNIP1 SNX13 SNX29 SPAG8 SPATA7 SPMAP2 SQOR ST6GALNAC2 ST7L STAM2
STAP2 STIMATE STXBP5L TARS2 TAS2R1 TAS2R10 TASL TBCC TCFL5 TCP10L TEKT2 TERT TEX28 TFAP4 TIA1 TIPRL TM2D1 TMEM120B TMEM8B TMPRSS3 TNKS TNNT2 TOX4 TRAF3 TRAPPC2L
TRBV10-2 TRIM24 TSSK2 USP27X VEZT WFDC8 WHR1 WIZ WSCD1 XYLB ZBTB7A ZER1 ZFTRAF1 ZNF143 ZNF235 ZNF500 ZNF654 ZNF669 ZNF692 ZNF701 ZNF75D ZNF79 ZNF839 ZNF93 ZW10

Down-regulated or lower (300):
ICMT, TRPC4, DHX8, GCM2, NPY2R, SLC4A10, CNOT9, HTR7P1, CPA2, SDF4, MRPS16, RXFP3, RPS3A, SPTA1, IGLV6-57, WDR74, JAKMIP2, FAM110D, DOLK, POU3F2, BCKDHB, SLC35D2, C22orf31, TWNK, HEATR3,
HOXB7, CEBPA, ZSCAN12, SLITRK5, PGRMC1, NRIP1, AP1B1, HNRNPH3, NKIRAS2, TMPRSS2, CLASRP, MTMR12, PREX2, TUBA1B, PQBP1, KIR3DX1, TRIM9, TIMP4, DACT1, SS18L2, RMND1, INTS7, RPSA, ASMT, GSTM1,
BMS1, GJA3, DOCK5, MAGOH2P, SNAPC5, GJA9, PHF8, ABCC9, GSTM2, SLC16A7, TNFRSF25, SAA3P, TRAV8-3, RRM2, PDE12, IMPDH1, SNTB1, CCNB1, SMARCA2, NXPE3, OTUD3, GDAP2, HARS1, ADORA1, DHFR,
BMPR1B, LAMA3, PHF2, IFNA8, NPAS3, PHGDH, NOC2L, EMC9, PFDN1, SMR3B, GCFC2, DAG1, GRID2, NBR2, ZC3HAV1, PFKFB4, ADAM12, MTMR4, PAX3, PMF1, CEP97, MPPED2, GUSBP11, SCRN1, MAP2K2,
UTF1, PAX4, RPS23, M6PR, GLRX3, LGALS14, C1orf35, TRPM3, MNAT1, TNFRSF21, THOC5, DAZAP2, EMID1, TTC27, ARL6IP4, MAP6D1, TMEM135, AFF4, SLC1A6, CDC25A, HACD1, CDC6, YIF1B, SPACA9, PRDM10,
HAUS5, EXOSC4, PHB1, CASP7, NT5M, KLHDC2, NUP88, SMIM2, GYS1, DIMT1, GEMIN6, RBMY2FP, TECTA, NACA2, CNIH3, JADE2, RPL36AL, HCRTR1, ASCL2, HNRNPA3P1, SRSF2, PKD2L1, FABP2, TMBIM1, RPLP0,
TATDN2, KRT36, MMP27, CR1, HS3ST1, MRPL33, RFC2, RHOV, EXOG, MGAT4A, NUBP2, PATZ1, CEP70, ACOXL, COG2, CYP2A7P1, ZNF507, LOC257152, TNIP3, UTP20, LAD1, STUB1, APEH, SLC35B1, TSPAN4,
ARSB, EXOSC7, PKMYT1, MKLN1, LYZL6, UXS1, INS, SKIC8, MMP26, MPZL1, KDELR2, FER1L4, ETFB, HSD17B11, MRPL49, LOC100127886, ZNF355P, RPS27, GORASP1, RAB5A, CBR1, PANK4, TMEM109, EPB41L2, B3GAT3,
TTC22, PPIA, SH3TC1, MRPS14, AAAS, UBE2L6, KIAA0586, PITX1, TRPM2, MIA2, DNM1L, SLC39A1, GZMB, MYH8, GOT2, NCAPD3, SQSTM1, HMCES, CPT1A, SLC5A4, COPS7A, DPH2, SAR1A, ATP5MG, DUSP12,
GLRA1, RBMXL2, DIABLO, APPL1, LINC00837, SLC19A3, COX15, C11orf68, RPL39, EEF1A1, CDR2, ME1, SSX7, PMM2, GP5, SHOC2, CCND3, OPRM1, BRS3, NF2, MTX2, PGAM2, GPR45, RPL13A, FOXB1,
DDX28, TYRO3, KPNA1, NR5A2, PDCD2, HOXD1, MNX1, LEPROT, SLC35F2, FOXD3, JAK3, GABRA6, CRHR2, OGFR, OXTR, SMPX, PTGDR, KCNK13, LIMK1, UQCC1, PES1, CENPA, RWDD2B, MYG1, ELK4,
MAGEC2, EDRF1, DALRD3, PYGO1, SCN8A, BMP3, MLL4, TAAR3P, CASQ1, TRIM27, DBNDD1, INTS5, RPL32, AIFM1, SRP19, TIGD6, DOT1L, AKAP7, GTF2F1, GET1, KIF18A, CD28, LOC100093698, COX6A2, GABPB1
